Gene set: AD-29-MQ00_10uM
Species: Homo sapiens
Database: Harmonizome dataset NIBR DRUG-seq U2OS MoA Box Gene Expression Profiles
Description: Dose=10uM, (2S)-4-amino-2-[[2-chloro-4-[1-(3-hydroxyphenyl)ethylcarbamoyl]benzoyl]amino]-4-oxobutanoic acid (Novartis, 9932599)
Link: https://pubchem.ncbi.nlm.nih.gov/compound/9932599
Set type: drug perturbation
Association: gene-drug perturbation associations by differential expression of gene following drug perturbation
Measurement: gene expression by RNA-seq

Increased expression (135):
- RPL18A (ribosomal protein L18a)
- APRT (adenine phosphoribosyltransferase)
- GUK1 (guanylate kinase 1)
- TIMM8B (translocase of inner mitochondrial membrane 8 homolog B)
- RPS5 (ribosomal protein S5)
- HDAC5 (histone deacetylase 5)
- RPL18 (ribosomal protein L18)
- C12orf57 (chromosome 12 open reading frame 57)
- TIMP1 (TIMP metallopeptidase inhibitor 1)
- PHPT1 (phosphohistidine phosphatase 1)
- SELENOM (selenoprotein M)
- FAU (FAU ubiquitin like and ribosomal protein S30 fusion)
- SSR4 (signal sequence receptor subunit 4)
- COX8A (cytochrome c oxidase subunit 8A)
- MYL2 (myosin light chain 2)
- CST3 (cystatin C)
- KISS1 (KiSS-1 metastasis suppressor)
- LGALS1 (galectin 1)
- IDH3G (isocitrate dehydrogenase (NAD(+)) 3 non-catalytic subunit gamma)
- CRYAB (crystallin alpha B)
- SCAND1 (SCAN domain containing 1)
- ATP6V0B (ATPase H+ transporting V0 subunit b)
- RPS18 (ribosomal protein S18)
- RPL28 (ribosomal protein L28)
- RHOC (ras homolog family member C)
- RPS15 (ribosomal protein S15)
- FES (FES proto-oncogene, tyrosine kinase)
- IFITM3 (interferon induced transmembrane protein 3)
- HMGA1 (high mobility group AT-hook 1)
- DPM3 (dolichyl-phosphate mannosyltransferase subunit 3, regulatory)
- RABAC1 (Rab acceptor 1)
- VPS28 (VPS28 subunit of ESCRT-I)
- RPLP1 (ribosomal protein lateral stalk subunit P1)
- ROMO1 (reactive oxygen species modulator 1)
- FBXW5 (F-box and WD repeat domain containing 5)
- ARPC4-TTLL3 (ARPC4-TTLL3 readthrough)
- RPS19 (ribosomal protein S19)
- COX6B1 (cytochrome c oxidase subunit 6B1)
- C6orf15 (chromosome 6 open reading frame 15)
- RPS27 (ribosomal protein S27)
- TIMM17B (translocase of inner mitochondrial membrane 17B)
- RPL35 (ribosomal protein L35)
- TMEM160 (transmembrane protein 160)
- RPS3 (ribosomal protein S3)
- SERF2 (small EDRK-rich factor 2)
- C19orf33 (chromosome 19 open reading frame 33)
- MZT2B (mitotic spindle organizing protein 2B)
- NDUFB7 (NADH:ubiquinone oxidoreductase subunit B7)
- RPLP2 (ribosomal protein lateral stalk subunit P2)
- ITPA (inosine triphosphatase)
- TNNI3 (troponin I3, cardiac type)
- S100A9 (S100 calcium binding protein A9)
- MVP (major vault protein)
- GSTP1 (glutathione S-transferase pi 1)
- NDUFA3 (NADH:ubiquinone oxidoreductase subunit A3)
- COX5B (cytochrome c oxidase subunit 5B)
- TMSB10 (thymosin beta 10)
- NDUFA11 (NADH:ubiquinone oxidoreductase subunit A11)
- SLC3A2 (solute carrier family 3 member 2)
- UBB (ubiquitin B)
- SLC25A6 (solute carrier family 25 member 6)
- DNPH1 (2'-deoxynucleoside 5'-phosphate N-hydrolase 1)
- CALR (calreticulin)
- RPS9 (ribosomal protein S9)
- RPL36 (ribosomal protein L36)
- CDC20 (cell division cycle 20)
- KRT18 (keratin 18)
- CKB (creatine kinase B)
- ELOB (elongin B)
- EIF3G (eukaryotic translation initiation factor 3 subunit G)
- METTL26 (methyltransferase like 26)
- TNFRSF12A (TNF receptor superfamily member 12A)
- GSDMD (gasdermin D)
- RPS21 (ribosomal protein S21)
- CCNI (cyclin I)
- MFSD2B (MFSD2 lysolipid transporter B, sphingolipid)
- MZT2A (mitotic spindle organizing protein 2A)
- TSTD1 (thiosulfate sulfurtransferase like domain containing 1)
- HSPB1 (heat shock protein family B (small) member 1)
- MT2A (metallothionein 2A)
- PTP4A3 (protein tyrosine phosphatase 4A3)
- CIB1 (calcium and integrin binding 1)
- RPS10 (ribosomal protein S10)
- LINC02762 (long independently transcribed non-coding RNA 2762)
- DDX41 (DEAD-box helicase 41)
- PSMG3 (proteasome assembly chaperone 3)
- NDUFS7 (NADH:ubiquinone oxidoreductase core subunit S7)
- UQCR11 (ubiquinol-cytochrome c reductase, complex III subunit XI)
- MFGE8 (milk fat globule EGF and factor V/VIII domain containing)
- TMEM205 (transmembrane protein 205)
- KRT17 (keratin 17)
- MFAP2 (microfibril associated protein 2)
- XIRP1 (xin actin binding repeat containing 1)
- RPL13A (ribosomal protein L13a)
- RPS28 (ribosomal protein S28)
- RPL37 (ribosomal protein L37)
- CENPB (centromere protein B)
- LSM7 (LSM7 homolog, U6 small nuclear RNA and mRNA degradation associated)
- UBC (ubiquitin C)
- ATP5IF1 (ATP synthase inhibitory factor subunit 1)
- FSTL3 (follistatin like 3)
- TIMP2 (TIMP metallopeptidase inhibitor 2)
- CSNK2B (casein kinase 2 beta)
- RHOG (ras homolog family member G)
- DLGAP4 (DLG associated protein 4)
- RPL35A (ribosomal protein L35a)
- TMEM141 (transmembrane protein 141)
- UXT (ubiquitously expressed prefoldin like chaperone)
- NDUFA13 (NADH:ubiquinone oxidoreductase subunit A13)
- RPL32 (ribosomal protein L32)
- ETHE1 (ETHE1 persulfide dioxygenase)
- NDUFAF3 (NADH:ubiquinone oxidoreductase complex assembly factor 3)
- GPAA1 (glycosylphosphatidylinositol anchor attachment 1)
- GPX4 (glutathione peroxidase 4)
- ETNK2 (ethanolamine kinase 2)
- RPL37A (ribosomal protein L37a)
- TUBG1 (tubulin gamma 1)
- LAMTOR4 (late endosomal/lysosomal adaptor, MAPK and MTOR activator 4)
- SNRPB (small nuclear ribonucleoprotein polypeptides B and B1)
- RPS16 (ribosomal protein S16)
- TRIP6 (thyroid hormone receptor interactor 6)
- ALKBH7 (alkB homolog 7, RNA demethylase)
- RUVBL2 (RuvB like AAA ATPase 2)
- PLPP2 (phospholipid phosphatase 2)
- RPL29 (ribosomal protein L29)
- MRPL13 (mitochondrial ribosomal protein L13)
- KRT8 (keratin 8)
- SCAMP3 (secretory carrier membrane protein 3)
- RANGAP1 (Ran GTPase activating protein 1)
- RXRB (retinoid X receptor beta)
- SEMA7A (semaphorin 7A (JohnMiltonHagen blood group))
- ITGB5 (integrin subunit beta 5)
- GET3 (guided entry of tail-anchored proteins factor 3, ATPase)
- CD151 (CD151 molecule (Raph blood group))
- ECI1 (enoyl-CoA delta isomerase 1)

Decreased expression (85):
TPM1 OSBPL10 YBX3 RTN4 TAF13 WTAP SNAPC1 NSMCE3 DDX56 MTHFD2 HNRNPAB SLC25A21 TOP2A ARL6IP5 SH3BP5 CLTC SERBP1 DUSP12 PGK1 DDX5 RAN PHLDB2 CTR9 PIGX SLC39A14
SRSF3 CBR1 CPA4 PPA1 MAGEA3 HNRNPD PFDN1 BOD1 SUMO2 USP25 GTF2A2 ATPSCKMT FKBP9 TARDBP TAF9 TXNL4A MAGEA4 ADGRD1 EZH2 RRM2 YME1L1 RHPN2 RXYLT1 KRT10 LUC7L3
ARL2BP DR1 PYURF DDX17 MRPS6 NPM1 XPO1 NABP1 PTMA MFAP3L ST13 NUDT19 CDKN3 NCK2 ERH SEC11C FAM156B SAV1 COASY COTL1 WNT5A ARMC1 SRSF7 NDN TMEM14A
SRSF2 ZNF850 TAF11 USP14 OLA1 SFPQ CALB2 LRRFIP1 NCBP1 RNPS1
